Organism: Homo sapiens
Source: Enrichr library LINCS L1000 Chem Pert
Set type: genes differentially expressed after treatment with a drug or compound
Resource: https://clue.io/

Up-regulated or higher (162):
ABHD4, ACAA2, ADAR, ADRA1A, AHCYL2, AKAP9, AKR1C3, ALDOB, ALMS1, ANGEL2, ANKRA2, ANKRD34C, AP1S1, APAF1, APOA1, APOE, ARHGAP28, ARID1A, ATP6V0A2, ATP6V0E1, AURKA, BABAM2, BATF, BHMT2, BNIP3,
C2CD2L, C6orf120, C6orf47, CA12, CACNA1D, CAMK2B, CAPRIN1, CASP1, CCDC144A, CCNA1, CCNC, CCND2, CD4, CD58, CD8B, CDC14B, CDK13, CDKL3, CDS2, CELSR3, CEP170, CHRDL1, CLEC4A, COCH, COL18A1,
COL1A1, COPS8, COPZ2, CORO1A, CRAT, CRISP1, CSF2RA, CSNK1G2, CTNNA1, CTSS, CYP11A1, CYP1A2, DGKE, DHRS12, DIMT1, DKK3, DNAH3, DNMT1, DPT, DSG2, DST, DTX2, EDA, ENDOU, ENPP1,
EP400, EPS8L1, FAM182B, FBXL12, FERMT2, FKBP3, FOSL2, FOXC2, FPGS, FRMPD1, GADD45A, GNA14, GNB5, GOLGA1, GSTZ1, GUCY1B2, HES1, HIC2, HSPH1, IFNW1, IFT74, IL22RA1, INE1, IPO9, ITCH,
ITGA2B, ITGA8, ITGB4, ITSN1, JAG2, JAK1, KAT2B, KDM6A, KIF17, KIF18B, KIR3DL1, KLHL26, KRTAP9-9, KSR1, MCOLN1, MEAK7, MELK, MLLT11, MTERF3, NAXD, NFATC3, NOLC1, NOTCH1, NPC1, NPEPL1,
NPHP4, NR0B1, NR0B2, NREP, NRF1, NRG1, NUP188, OAT, OPCML, PATJ, PGM1, PLS1, POGLUT2, PPIG, PPP1R3D, PRKCQ, PROS1, PTPRC, RAB11B, RAB3GAP2, REEP4, RELB, RETREG2, RPA1, SFRP1,
STUM, TAF4, TBC1D1, TEDC2, TMEM97, TRIM2, VCAM1, WASHC3, WWC2, XK, ZNF821, ZNF83

Down-regulated or lower (113):
AASDHPPT, ABCG1, ACO1, ACTR2, ACTR5, ACVR1, ACYP2, ADCY2, ADH7, ADM, AIMP2, ALMS1, ALX3, AMD1, ANO10, AOX1, AP1M2, ARHGAP44, ARID5B, ARL3, ARL4C, ASMT, ATAD3A, ATP2A3, ATP6V0E1,
B3GALT1, BAMBI, BIN1, BOP1, BRF2, CALML4, CAMK2B, CAPZB, CASP3, CCDC88A, CCL5, CD28, CDHR1, CHMP1B, CISD1, CLDN7, CNPY2, COL6A1, CPSF7, CRB1, CTRL, CXCR4, CYLD, DAXX, DDX3X,
DDX4, DDX43, DHRS2, DMAC2L, DNAH9, DNAJC4, DNMBP, DOK4, DRAM1, EFHD1, EHMT1, EPHB1, EPS8L3, EXO5, FBXO28, FDFT1, FGA, FHL2, GAPDH, GET1, GNAS, GNG11, GNPDA1, GTF2H5, GUF1,
HEG1, HLA-DMA, HROB, JMJD6, JPT2, KHDC4, KNG1, LINC01565, LMX1B, LPCAT4, LYRM1, MAPKAPK2, MNAT1, MYL9, NOSIP, NPR2, NUS1P3, NUSAP1, OXA1L, PCLAF, PCM1, PRKAR1B, PSD4, PTPN1, RBM12B,
RECK, RFX5, RPA3, RPN1, SH3BP5, SMNDC1, STAT5B, TMCO1, TP53BP1, TRMT5, ZNF10, ZNF232, ZNF395

Gene list: CPC014 HA1E 6H-trichostatin a-10.0
